Organism: Homo sapiens
Source: Harmonizome dataset LINCS L1000 CMAP CRISPR Knockout Consensus Signatures
Set type: gene perturbation
Association: gene-gene associations by differential expression of gene A following perturbation of gene B
Measurement: gene expression by L1000 assay

Increased expression (250):
NVL SLC38A1 TOX3 S100P AMIGO2 FABP4 AGR2 LIMCH1 TSPAN13 MAP7 ABCA8 DCN DPYSL2 CHEK2 TCIM LPAR1 SMC1A MBD1 GAS1 SLC39A8 ADH1B TIMP3 DACH1 TMEM47 MBL2
BST2 HSD17B2 PTGER4 SCNN1A KRT20 SLIT2 RCAN2 SCUBE2 THBS1 ADGRG2 HOXC6 CXCL14 SDC1 MGLL NBPF10 ZNF91 WSB1 FTH1 DSE MFAP5 TFPI2 ASS1 NAT1 RBPMS NELL1
IGF2BP3 SOWAHC DYNLL1 CNOT7 DEGS1 CLEC3B FBLN5 AHR KDM6A PRKACB AQP3 ZNF331 MYO5C BAD KRT19 GUCY1A1 NID2 ITPR3 LAMB1 DNAJC12 HTRA1 PSD3 JAM3 ADGRG6 GNG11
DNMT3A AKR1C2 CILP SEMA3C EFNA1 PDGFRL OSR2 GREM1 CRK FBLN1 SDC2 EIF1AX SIK1 ISG15 CTNND1 SCG5 SGCE PTPN13 ANGPT1 ISLR CAMK2N1 DENND1B PLN GUSBP3 DDX39A
RYBP MFAP4 DHRS2 MMP3 ENPP1 CEL TRIM14 ST18 PROM1 RAB14 COL4A3 TBC1D9 CDH11 CTSD PLAAT4 SLC3A1 MYH11 NNMT SNX7 EHF GPX2 DKFZP586I1420 ABCC3 DDX3X GULP1
GAREM1 FCGBP PLK2 PEG3 GNA11 BRD4 MYLK FST MN1 TSPAN1 PTER FN1 ATF3 SHB ADGRF5 CTSK AKR1C1 AOX1 PHACTR2 CREB1 DCAF10 TBC1D8 RHOBTB3 ATP2A3 KRT7
PDLIM3 SERPINF1 ACKR3 TPM4 ABCG1 CTDSPL VPS37B CDCP1 FBN1 RIN2 GAS6 COL14A1 RC3H2 GPX3 CHRDL1 IL7R CLIC5 MTUS1 FILIP1L F2RL1 ADCY9 CDC20 THBS4 C7 LAMA2
PLLP AKAP12 THBS2 KRT8 PDGFRA SPRY2 TRAM1 ENC1 TAX1BP3 HOXC10 NDN GALNT14 PRR5L PTGER2 KANK2 CCNB1 CTSZ SPINK1 TMEM260 OSBPL3 MMP2 GTPBP8 CLGN TSPAN8 RETREG1
CEP350 ZBTB35 LAMP5 STS PTK6 ZNF12 L1CAM CAV1 TMEM70 SLC26A2 SIX1 MOXD1 PTGIS SCNN1B LRRC1 BBX CST6 LY6E BRD2 TFAM PON3 KCTD12 BHLHE41 PRKCZ C3
AOPEP TSPYL5 TOB1 PCSK6 CCN5 HCRTR1 LRP5 RBM3 SFRP4 BCAR3 SPIN1 DOCK4 RTN2 KLHL23 WIPF1 AKIRIN1 FBP1 LITAF NR2F6 SRPX IL1B PUDP PTGES SPINT1 PPARG

Decreased expression (250):
RALB, EIF1AY, KRT6A, KRT17, LTF, KRT6B, KRT5, SIRT3, KDM5D, SERPINA1, CDH3, FGG, ATP6V0E2, GRIA2, CNOT4, PRKCA, TIMM22, MPP1, TM4SF1, ANXA1, KRT14, SOX9, NME4, SFTPA2, SELL,
SNX11, FABP7, AMDHD2, GSTP1, SLC16A1, SNCA, KRT16, IGFBP5, SERPINB4, BEX1, TMEM131L, AGT, SELENOP, PI3, PRAME, S100A7, MXI1, OXTR, KRT15, COL5A2, SERPINB3, BCL2A1, SPRR1B, RCAN1, COCH,
SERPINB9, LGALS3, GLUD1, SPRR2B, PAK1, RELB, FOLR1, PMEL, VSNL1, HLA-DOB, PSTPIP2, MARCKS, KIFAP3, S100A10, TNFSF10, RUBCNL, CYP1B1, ALDH5A1, ACP3, RSAD1, TACSTD2, CLNS1A, APLP2, ATP6V1D, CIAO3,
CSTA, FGA, APOA2, SERPINE2, TARBP1, CD200, GSTA4, PTH2R, DEFB4A, LEF1, DSG3, ITGAM, PDZK1IP1, DRC9, CRYBG1, FGR, RAB6B, CNN3, CD40, NES, TYR, IL17RB, ADGRE1, DEPP1, NOTCH3,
DNMBP, APOB, FLOT1, SORD, REG1A, EPHB2, GAB2, APOC3, GABBR1, CCKBR, BAMBI, FKBP11, CCL18, ZDHHC6, MAMLD1, GM2A, MET, NCF2, IGFBP2, TARP, CSGALNACT1, TTR, PDE8B, APOA1, ALOX5,
LCP1, VEGFA, CHI3L2, LRIG1, SLC4A1, S100A12, GNAS, MARCKSL1, S100A9, HLA-B, NOD2, TUBB2A, GOLM1, LAMC2, CASC3, PLSCR1, MTMR4, CDK14, SORBS3, SPRR1A, MDFIC, SMYD2, BBOX1, ARG1, CDK2,
SFTPB, TCN1, REG3A, KAT7, GMPR, MAP2K5, LY6D, ANXA3, SLC2A1, FGB, PRSS21, KRT1, ADAM19, SPRR3, WDR91, CALML3, ANO10, IQSEC1, CHI3L1, CDK5RAP3, GPATCH8, XBP1, NIPSNAP1, PLA1A, GLO1,
DOK5, AAMDC, FOXJ2, CCL22, CTSG, NIBAN1, SEC14L1, AARS1, HNMT, MLEC, VTN, MYO1C, CYP1A1, GLUL, PKP1, ENO2, TRIM21, RAPGEF2, ALAS2, MMP9, KRT81, GRB7, DDX3Y, PODXL, RBKS,
MED22, NTS, LTA4H, ADM, KLK2, GREB1, DECR2, GABRP, KLK10, SLAMF1, CRNN, MARCHF8, NMB, MSRB1, FCER1G, PEA15, CDC42EP4, CTNNB1, MPPED2, TREM1, AIM2, NUDT4, AQP9, SPOP, GLRX5,
AHSG, MAP4K4, TSPAN7, CPA3, NEO1, EFR3A, SLC6A14, FMO4, DYNC1I1, RNASE2, SELP, RHCG, HBD, TM9SF4, ATP2B4, BLM, ATP8A1, TMPRSS11D, CX3CL1, SLC15A2, ABCC4, HAL, PELI2, SLC39A14, CD59

Set: TMC6
transmembrane channel-like 6. Epidermodysplasia verruciformis (EV) is an autosomal recessive dermatosis characterized by abnormal susceptibility to human papillomaviruses (HPVs) and a high rate of progression to squamous cell carcinoma on sun-exposed skin. EV is caused by mutations in either of two adjacent genes located on chromosome 17q25.3. Both of these genes encode integral membrane proteins that localize to the endoplasmic reticulum and are predicted to form transmembrane channels. This gene encodes a transmembrane channel-like protein with 10 transmembrane domains and 2 leucine zipper motifs. [provided by RefSeq, Jul 2008] (NCBI Entrez Gene Database, 11322)
Link: https://ncbi.nlm.nih.gov/gene/11322
